Set: CPC009 PC3 24H-BRD-K42499654-10.0
Species: Homo sapiens
Database: Enrichr library LINCS L1000 Chem Pert
Set type: genes differentially expressed after treatment with a drug or compound
Resource: https://clue.io/

Up-regulated or higher (55):
- AKAP13 (A-kinase anchoring protein 13)
- ARID1A (AT-rich interaction domain 1A)
- RAD50 (RAD50 double strand break repair protein)
- CDHR1 (cadherin related family member 1)
- EP300 (EP300 lysine acetyltransferase)
- TAFAZZIN (tafazzin, phospholipid-lysophospholipid transacylase)
- CRYGC (crystallin gamma C)
- PMM2 (phosphomannomutase 2)
- CD81 (CD81 molecule)
- NCR3 (natural cytotoxicity triggering receptor 3)
- ARFRP1 (ARF related protein 1)
- CBLL1 (Cbl proto-oncogene like 1)
- CYP3A43 (cytochrome P450 family 3 subfamily A member 43)
- AP3S2 (adaptor related protein complex 3 subunit sigma 2)
- CDKN2D (cyclin dependent kinase inhibitor 2D)
- ADH5 (alcohol dehydrogenase 5 (class III), chi polypeptide)
- ANP32E (acidic nuclear phosphoprotein 32 family member E)
- AAK1 (AP2 associated kinase 1)
- POLD4 (DNA polymerase delta 4, accessory subunit)
- ASRGL1 (asparaginase and isoaspartyl peptidase 1)
- DICER1 (dicer 1, ribonuclease III)
- CTBP2 (C-terminal binding protein 2)
- CYP2W1 (cytochrome P450 family 2 subfamily W member 1)
- ANKRD12 (ankyrin repeat domain 12)
- SYNGR3 (synaptogyrin 3)
- CENPN (centromere protein N)
- ERLIN1 (ER lipid raft associated 1)
- CCNF (cyclin F)
- AMZ2 (archaelysin family metallopeptidase 2)
- ST6GAL1 (ST6 beta-galactoside alpha-2,6-sialyltransferase 1)
- APOE (apolipoprotein E)
- TLR5 (toll like receptor 5)
- NBR1 (NBR1 autophagy cargo receptor)
- ARHGAP12 (Rho GTPase activating protein 12)
- HLTF (helicase like transcription factor)
- AMT (aminomethyltransferase)
- GRID2 (glutamate ionotropic receptor delta type subunit 2)
- MT1G (metallothionein 1G)
- STX1A (syntaxin 1A)
- PAIP1 (poly(A) binding protein interacting protein 1)
- SMNDC1 (survival motor neuron domain containing 1)
- IGHM (immunoglobulin heavy constant mu)
- MAP2K2 (mitogen-activated protein kinase kinase 2)
- DTL (denticleless E3 ubiquitin protein ligase adapter)
- HEBP1 (heme binding protein 1)
- GOLGB1 (golgin B1)
- MAIP1 (matrix AAA peptidase interacting protein 1)
- MTMR7 (myotubularin related protein 7)
- DNTTIP2 (deoxynucleotidyltransferase terminal interacting protein 2)
- MEIS3P1 (Meis homeobox 3 pseudogene 1)
- PTK2B (protein tyrosine kinase 2 beta)
- EIF4B (eukaryotic translation initiation factor 4B)
- SMC1A (structural maintenance of chromosomes 1A)
- CACYBP (calcyclin binding protein)
- C2orf68 (chromosome 2 open reading frame 68)

Down-regulated or lower (42):
CNOT4, ZSCAN18, DCUN1D4, FXYD6, PPP1CA, CTSE, CLEC1B, NTRK2, ASMT, MAPKAPK2, COMMD4, ACOX1, DPP4, APOOL, ELK4, CROCCP3, NPR2, GPD2, RUVBL1, FUT9, BCAR3, ALDH7A1, CCL18, DR1, GRM4,
DSP, BHLHE40, ACTL7A, AFF1, ADAMTS7, ALDH9A1, FERMT2, AURKA, GPR161, IGFALS, ALDOA, HBB, PLEKHH3, HFE, ZSCAN2, COCH, LSR
